Set: Cortex RNA M5 Module (Green) PMID26900923
Species: Mus musculus
Database: Enrichr library HDSigDB Mouse 2021
Study: PMID:26900923
Set type: gene signatures collected for Huntington's disease research
Resource: https://www.hdinhd.org/

Genes (1044):
Aars2, Aatk, Abca2, Abcb9, Abcd4, Abcg4, Abhd16a, Abhd8, Abi3, Abl1, Abtb1, Abtb2, Acads, Acadvl, Acbd4, Acbd6, Ache, Acot8, Acta1, Actl6b, Actr5, Adam11, Adam15, Adamts10, Adamts2,
Adamts4, Adamtsl4, Adamtsl5, Adat3, Adck5, Adgrb1, Adgrb2, Adrm1, Afg2b, Agap2, Agap3, Agrn, Ajm1, Akap8l, Akt1, Akt1s1, Aldh16a1, Aldh2, Aldh4a1, Alkbh6, Alkbh7, Amn, Angptl6, Ankrd13d, Ankrd24,
Ankrd9, Ano8, Ap1m1, Ap2a1, Ap2s1, Ap5z1, Apba3, Apc2, Aplp1, Apoe, Arf5, Arhgap17, Arhgap22, Arhgdia, Arhgef1, Arhgef10l, Arhgef19, Arl2, Arl6ip4, Armc6, Arpc1b, Asb2, Asb6, Asphd1, Asphd2,
Atf5, Atf6b, Atg2a, Atn1, Atox1, Atp13a1, Atp13a2, Atp6v0c, Atp9a, Atxn2l, Atxn7l2, Atxn7l3, Aup1, Azin2, B3gat1, B3gat3, B4galnt4, B4galt2, B4galt7, B9d2, Babam1, Bad, Bag6, Bbc3, Bcam,
Bcan, Bckdha, Bcor, Bean1, Begain, Bicra, Bin1, Bola1, Bola2, Bop1, Borcs5, Borcs6, Brsk1, Btbd17, Btbd2, C1qa, C1qb, C1qc, C1ql1, C1qtnf12, C1qtnf4, Cabin1, Cacna1g, Cacna1h, Cacnb3,
Cacng7, Cacng8, Cactin, Cad, Cadm4, Calcoco1, Caly, Camk2n2, Camsap3, Cant1, Carm1, Carmil2, Carmil3, Caskin1, Caskin2, Casz1, Cbarp, Cbx6, Cc2d1a, Ccdc102a, Ccdc107, Ccdc120, Ccdc124, Ccdc22, Ccdc61,
Ccdc74a, Ccdc85b, Ccdc85c, Ccdc88b, Ccdc9, Ccdc92, Cchcr1, Cdc42bpb, Cdc42bpg, Cdc42ep4, Cdc42ep5, Cdh22, Cdk10, Cdk2ap2, Cdk5r2, Cdkn1c, Cdkn2d, Cebpb, Cebpd, Celf3, Celf4, Celsr3, Cenpb, Chadl, Chchd10,
Cherp, Chpf, Chpf2, Chst12, Chst2, Chst8, Cic, Cilp2, Cited4, Ckb, Clasrp, Clcn2, Clpp, Clptm1, Cltb, Cnih2, Cnpy3, Col11a2, Col16a1, Col27a1, Col5a1, Commd4, Comtd1, Cope, Coq8b,
Coro6, Coro7, Cotl1, Cox14, Cox6a1, Cox6a2, Cox8a, Cpsf1, Cpt1c, Cracr2b, Creld1, Crlf2, Crocc, Crtc1, Crybb1, Crybb3, Csf2ra, Csnk1g2, Cst3, Cst6, Ctbp1, Ctu1, Ctu2, Cuedc1, Cul9,
Cux2, Cyren, Cyth1, Dact3, Dalrd3, Dapk3, Dazap1, Dbnl, Dcaf15, Dctn1, Ddah2, Ddr1, Ddrgk1, Ddx39b, Ddx49, Ddx54, Dennd3, Dennd4b, Dexi, Dgcr6, Dhx37, Diras1, Dlgap3, Dmwd, Dnajb2,
Dnajc30, Dnajc4, Dnm2, Dock6, Dohh, Dok7, Dolpp1, Dot1l, Dpm3, Dpysl4, Dtx1, Dtx3, Dus3l, Dusp26, Dusp28, Dvl1, Dvl2, Dvl3, Dxo, Dyrk1b, Ebf4, Edc4, Edem2, Edf1, Eef1d,
Eef2, Efs, Egfl8, Egln2, Ehbp1l1, Ehmt2, Eif6, Elob, Emc10, Emc9, Eme2, Emx1, Endog, Engase, Enho, Enkd1, Epha8, Ephb6, Epn1, Ercc2, Espn, Esrra, Eva1b, Exosc4, Exosc5,
Exosc6, Faah, Fam110b, Fam110d, Fam131c, Fam171a2, Fam181b, Fam193b, Fam222a, Fam53a, Fam89b, Fam98c, Fastk, Fau, Fbf1, Fbll1, Fbrsl1, Fbxl12, Fbxl15, Fbxl16, Fbxl18, Fbxl6, Fbxo2, Fbxo27, Fbxo31,
Fbxo41, Fbxo44, Fbxo46, Fbxw4, Fbxw5, Fbxw9, Fcho1, Fcrlb, Fdx2, Fdxr, Fgd2, Fiz1, Fkbp8, Flot1, Flywch1, Flywch2, Foxp4, Frmd8, Frs3, Fsd1, Fuca1, Fuz, Fxyd7, Fzd8, Fzd9,
Fzr1, G0s2, Gadd45g, Gadd45gip1, Gal3st1, Galk1, Galt, Gas2l1, Gas6, Gcn1, Get4, Gga1, Gigyf1, Gipc1, Gjd3, Gna11, Gna12, Gnaz, Gnb2, Golga7b, Gorasp1, Gp1bb, Gpaa1, Gpr135, Gpr137,
Gpr150, Gpr27, Gpx1, Grhpr, Grik5, Grin1, Grin2d, Grina, Grk6, Gtpbp3, Gtpbp6, H2aj, H2ax, H2az1, Haghl, Hapln2, Hcfc1r1, Hcn2, Hcn3, Hdac10, Hdac7, Hdgfl2, Hectd3, Hhipl1, Hic1,
Hip1r, Hk1, Hmg20b, Hmga1, Hnrnpm, Hnrnpul1, Hrh3, Hsf1, Hsf4, Hspa1l, Hspbp1, Htr6, Htra2, Iba57, Icam5, Id1, Id3, Ier5l, Iffo1, Ifitm10, Igfbp6, Iglon5, Igsf21, Igsf8, Il17d,
Il17rc, Il3ra, Impdh1, Inha, Ino80b, Insyn1, Ints1, Ipo4, Iqsec1, Iqsec2, Irf2bp1, Irf3, Isyna1, Jag2, Jak3, Jakmip1, Josd2, Jph3, Jph4, Jund, Katnb1, Kcnc4, Kcng2, Kcnh2, Kcnh3,
Kcnj4, Kcnk12, Kcnmb4, Kcnn1, Kcnq4, Kcnt1, Kcp, Kdm4b, Keap1, Kif26a, Kifc2, Kifc3, Kiss1r, Klc1, Klc2, Klc4, Klhdc8b, Klhl17, Klhl26, Kmt5c, Krabd3, Ldb1, Lemd2, Leng8, Lgi3,
Lhx2, Lin7b, Lipe, Llgl1, Lmf1, Lmf2, Lmna, Lmo1, Lmtk3, Lonp1, Lpcat4, Lrfn1, Lrfn3, Lrfn4, Lrg1, Lrp10, Lrp3, Lrrc14, Lrrc24, Lrrc45, Lrrc4b, Lrrc73, Lsm4, Ltbp3, Ltbp4,
Ltbr, Lurap1, Ly6h, Lypla2, Lzts2, Mafa, Man2a2, Man2c1, Map2k2, Map2k7, Map3k10, Map3k11, Map4k2, Mapk8ip1, Mapk8ip2, Marchf9, Mark4, Mast1, Matk, Matn4, Maz, Mbd3, Mbd6, Mcrip2, Mcrs1,
Mdk, Med15, Med16, Med24, Med25, Megf8, Metrn, Mex3d, Mgat1, Mgat4b, Mgat5b, Mgrn1, Mib2, Micall1, Mid1ip1, Mier2, Mif, Mir212, Mir9-1, Mllt6, Mmp28, Moap1, Mospd3, Mpc1, Mpst,
Mrpl12, Mrpl34, Mrpl38, Mrpl4, Mrpl43, Mrpl52, Mrpl54, Mrps12, Mrps26, Msto1, Msx1, Mta1, Mthfsd, Mvk, Mybbp1a, Mydgf, Myh14, Myh7b, Mypop, Nacad, Nat14, Nbeal2, Ncdn, Nckap5l, Nckipsd,
Ncln, Ndor1, Ndufa13, Ndufa2, Ndufa7, Ndufaf3, Ndufaf8, Ndufb10, Ndufb11b, Ndufb7, Ndufs7, Necap2, Nectin2, Neurl4, Nfkbib, Nfkbil1, Nisch, Nkd1, Nkx6-2, Nlgn2, Nme3, Nol3, Nol6, Nop53, Nosip,
Notum, Npas1, Npdc1, Npepl1, Nphp4, Nptxr, Nr1d1, Nr1h2, Nr2f6, Nrtn, Nrxn2, Nsun5, Ntmt1, Ntn5, Ntng2, Nudc, Nudt22, Nyap1, Obsl1, Ogdhl, Ogfod2, Ogfr, Olig1, Oplah, Orai1,
Osbp2, Osbpl5, Otud7a, P4htm, Pabpc4, Pacs2, Pacsin3, Pak4, Palm, Panx2, Paqr4, Pard6a, Paxx, Pcbp4, Pcgf2, Pcnx3, Pcsk1n, Pdlim4, Pdlim7, Peli3, Pex14, Pex16, Pex6, Pgls, Pgp,
Pgs1, Phactr3, Phc1, Phc2, Pheta1, Phf1, Phf2, Phgdh, Phlda3, Phldb1, Pias4, Pick1, Pigq, Pigt, Pik3cd, Pik3r2, Pim3, Pitpnm1, Pkmyt1, Pkn1, Plbd2, Plcd1, Plcd3, Plch2, Plcxd1,
Plec, Plekhg3, Plekhh3, Plekhm2, Plpp7, Plppr2, Plppr3, Pnkp, Pnpla2, Podxl2, Pold1, Polr2i, Polrmt, Pomgnt2, Por, Pou3f1, Ppan, Ppdpf, Ppfia3, Ppp1r12c, Ppp1r14a, Ppp1r16a, Ppp1r35, Ppp1r9b, Ppp2r5b,
Prpf40b, Prr12, Prr7, Prrc2a, Prrt1, Prrt3, Psd, Psen2, Psmb10, Psmd3, Ptger1, Ptk7, Ptov1, Ptp4a3, Ptprs, Pura, Pusl1, Pxn, Pycr2, R3hdm4, Rab11fip3, Rab11fip5, Rab1b, Rab4b, Rabac1,
Rabep2, Rai1, Ranbp3, Rarg, Rasal1, Rasip1, Rbck1, Rbfa, Rbm38, Rbm42, Reep2, Reep6, Rell2, Repin1, Rex1bd, Rexo1, Rfng, Rfx1, Rgl2, Rgl3, Rgma, Rhbdd3, Rhbdl1, Rhob, Rhpn1,
Ring1, Rita1, Rnaseh2c, Rnf123, Rnf126, Rnf208, Rnf31, Rnh1, Rnpepl1, Rogdi, Romo1, Rpl10a, Rpl12, Rpl28, Rpl31, Rpl34, Rpl36, Rpl7a, Rplp0, Rplp1rt, Rplp2-ps1, Rprml, Rps10, Rps16, Rps26,
Rps6ka4, Rps6kb2, Rps6kl1, Rrp9, Rtkn, Rtn2, Rundc3a, Rusc1, Rusc2, Ruvbl2, Rxrb, Sac3d1, Safb2, Samd14, Sarm1, Sart1, Sart3, Sbf1, Sbno2, Scaf1, Scaf4, Scamp3, Scamp4, Scand1, Scap,
Scarf2, Scrib, Scrt1, Scx, Scyl1, Sdc3, Sdsl, Selenom, Selplg, Sema5b, Sema6b, Sema6c, Sesn2, Setd1a, Sf1, Sf3a2, Sf3b5, Sgsm3, Sgta, Sh2b2, Sh3glb2, Shank1, Shank3, Shd, Shfl,
Shmt2, Sidt2, Sipa1, Sirt2, Sirt4, Sirt6, Sirt7, Siva1, Six5, Slc12a9, Slc16a11, Slc22a17, Slc25a1, Slc25a10, Slc25a29, Slc25a39, Slc27a1, Slc2a6, Slc2a8, Slc35a2, Slc35e4, Slc35h1, Slc38a10, Slc39a13, Slc39a3,
Slc4a3, Slc68a1, Slc75a1, Slc8a2, Slc9a1, Smg9, Snapc4, Sncb, Snrnp70, Snrpa, Snrpb, Snrpf, Snta1, Snx11, Snx15, Snx21, Snx22, Snx8, Sod3, Sorbs3, Sox10, Spacdr, Speg, Spg7, Sphk2,
Spire2, Spns1, Sppl2b, Spsb3, Srcin1, Srsf4, Ssbp4, Sst, Stk11, Stk11ip, Stmn3, Stoml1, Strn4, Stub1, Syde1, Sympk, Syn1, Sys1, Syt3, Szt2, Tada3, Taf1c, Tafa5, Tapbp, Tbc1d10b,
Tbc1d17, Tbc1d9b, Tbcc, Tbkbp1, Tbrg4, Tbx2, Tcf3, Tcirg1, Tecpr1, Telo2, Tepsin, Tesk1, Tex264, Tfeb, Tfip11, Tfpt, Tgfb1, Tgfbr3l, Thap7, Thop1, Thra, Timm13, Timm23, Tlcd3b, Tle2,
Tle5, Tln1, Tmbim6, Tmcc2, Tmem115, Tmem121, Tmem132a, Tmem134, Tmem145, Tmem150b, Tmem151a, Tmem160, Tmem161a, Tmem179, Tmem184b, Tmem191, Tmem201, Tmem205, Tmem223, Tmem234, Tmem240, Tmem266, Tmem44, Tmem63b, Tmem94,
Tmub1, Tnk2, Tnrc18, Tomm40, Tox2, Tpgs1, Tppp3, Tpra1, Tpst2, Tpt1, Trabd, Tradd, Trappc14, Trappc5, Trappc6a, Trappc9, Tril, Trim11, Trim3, Trim41, Trim46, Triobp, Trmt1, Trmt61a, Tspan17,
Tspoap1, Tssc4, Tssk6, Tst, Ttc9b, Tyk2, Tymp, Tysnd1, Uba52, Ube2o, Ubtd1, Ubxn1, Ubxn6, Ufsp1, Unc45a, Uqcrc1, Uqcrq, Urgcp, Usf2, Vars2, Vasp, Vegfb, Vgll4, Vps18, Vps37b,
Vps37c, Vps37d, Vps51, Vps72, Vstm2b, Vstm2l, Vwa5b2, Wbp1, Wdr13, Wdr18, Wdr46, Wdr81, Whr1, Wiz, Wnk2, Wscd1, Xab2, Xrcc1, Xylt2, Ybx2, Ydjc, Yif1b, Yipf3, Ypel3, Ypel4,
Zbtb45, Zbtb48, Zbtb7a, Zbtb7b, Zc3h7b, Zdhhc1, Zdhhc8, Zer1, Zfp64, Zfpl1, Zfr2, Zfta, Zfyve21, Zfyve27, Zmiz2, Znhit2, Znrd2, Zswim8, Zyx
